Organism: Homo sapiens
Source: Enrichr library HDSigDB Human 2021
Set type: gene signatures collected for Huntington's disease research
Resource: https://www.hdinhd.org/

Genes (23):
- AGBL4 (AGBL carboxypeptidase 4)
- ARID5B (AT-rich interaction domain 5B)
- CXCL14 (C-X-C motif chemokine ligand 14)
- DEGS1 (delta 4-desaturase, sphingolipid 1)
- FXYD5 (FXYD domain containing ion transport regulator 5)
- GJB5 (gap junction protein beta 5)
- HTRA1 (HtrA serine peptidase 1)
- IFITM1 (interferon induced transmembrane protein 1)
- IFITM2 (interferon induced transmembrane protein 2)
- IFITM3 (interferon induced transmembrane protein 3)
- MMP25 (matrix metallopeptidase 25)
- MORC4 (MORC family CW-type zinc finger 4)
- NFKB1 (nuclear factor kappa B subunit 1)
- OLFML3 (olfactomedin like 3)
- PLTP (phospholipid transfer protein)
- PTPN18 (protein tyrosine phosphatase non-receptor type 18)
- RENBP (renin binding protein)
- SLC43A1 (solute carrier family 43 member 1)
- SPARC (secreted protein acidic and cysteine rich)
- TPD52L1 (TPD52 like 1)
- TPSAB1 (tryptase alpha/beta 1)
- TPSB2 (tryptase beta 2)
- ZNF483 (zinc finger protein 483)

Set: Genes Down-Regulated In NES-Q28 Vs NLS-Q28 Changed Genes In PC12 Cells GSE26933
Study: GSE26933
